Set: Markers Of Cochlear Nuclei In Myelencephalon PMID22996553
Species: Mus musculus
Database: Enrichr library HDSigDB Mouse 2021
Study: PMID:22996553
Set type: gene signatures collected for Huntington's disease research
Resource: https://www.hdinhd.org/

Genes (97):
- Abhd3 (abhydrolase domain containing 3)
- Acan (aggrecan)
- Adarb1 (adenosine deaminase, RNA-specific, B1)
- Adm (adrenomedullin)
- Agmat (agmatinase)
- Aim2 (absent in melanoma 2)
- Alx3 (aristaless-like homeobox 3)
- Angptl1 (angiopoietin-like 1)
- Angptl7 (angiopoietin-like 7)
- Ap1s2 (adaptor-related protein complex 1, sigma 2 subunit)
- Arhgap6 (Rho GTPase activating protein 6)
- Arid5a (AT-rich interaction domain 5A)
- Arl4c (ADP-ribosylation factor-like 4C)
- Atoh7 (atonal bHLH transcription factor 7)
- Calb2 (calbindin 2)
- Card9 (caspase recruitment domain family, member 9)
- Ccbe1 (collagen and calcium binding EGF domains 1)
- Ccr1 (C-C motif chemokine receptor 1)
- Cdk1 (cyclin dependent kinase 1)
- Cerkl (ceramide kinase-like)
- Clec18a (C-type lectin domain family 18, member A)
- Cntnap2 (contactin associated protein-like 2)
- Cpne4 (copine IV)
- Crtam (cytotoxic and regulatory T cell molecule)
- Cyp2s1 (cytochrome P450, family 2, subfamily s, polypeptide 1)
- Ddx11 (DEAD/H box helicase 11)
- Defb1 (defensin beta 1)
- Diras1 (DIRAS family, GTP-binding RAS-like 1)
- Dsp (desmoplakin)
- Duox2 (dual oxidase 2)
- Dus1l (dihydrouridine synthase 1 like)
- Elovl7 (ELOVL fatty acid elongase 7)
- Emx2os (Emx2 opposite strand/antisense transcript, non-protein coding)
- Eno3 (enolase 3, beta muscle)
- Eomes (eomesodermin)
- Ephx1 (epoxide hydrolase 1, microsomal)
- Eppk1 (epiplakin 1)
- Esm1 (endothelial cell-specific molecule 1)
- Fstl1 (follistatin-like 1)
- Galnt14 (polypeptide N-acetylgalactosaminyltransferase 14)
- Ghrl (ghrelin)
- Gpat3 (glycerol-3-phosphate acyltransferase 3)
- Grb14 (growth factor receptor bound protein 14)
- Hdc (histidine decarboxylase)
- Hmox1 (heme oxygenase 1)
- Homer1 (homer scaffolding protein 1)
- Hspb3 (heat shock protein family B (small) member 3)
- Hspb7 (heat shock protein family B (small) member 7)
- Ibsp (integrin binding sialoprotein)
- Inhbb (inhibin beta-B)
- Itpr1 (inositol 1,4,5-trisphosphate receptor 1)
- Kcng1 (potassium voltage-gated channel, subfamily G, member 1)
- Kcnh2 (potassium voltage-gated channel, subfamily H (eag-related), member 2)
- Kcnh5 (potassium voltage-gated channel, subfamily H (eag-related), member 5)
- Kcnj13 (potassium inwardly-rectifying channel, subfamily J, member 13)
- Kdf1 (keratinocyte differentiation factor 1)
- Klk1b3 (kallikrein 1-related peptidase b3)
- Lancl3 (LanC lantibiotic synthetase component C-like 3 (bacterial))
- Lhx2 (LIM homeobox protein 2)
- Lhx9 (LIM homeobox protein 9)
- Lif (leukemia inhibitory factor)
- Lipg (lipase G, endothelial type)
- Lmod3 (leiomodin 3 (fetal))
- Lxn (latexin)
- Ly96 (lymphocyte antigen 96)
- Mafb (MAF bZIP transcription factor B)
- Mepe (matrix extracellular phosphoglycoprotein with ASARM motif (bone))
- Mical2 (microtubule associated monooxygenase, calponin and LIM domain containing 2)
- Mitf (melanogenesis associated transcription factor)
- Neurl3 (neuralized E3 ubiquitin protein ligase 3)
- Neurod1 (neurogenic differentiation 1)
- Neurod6 (neurogenic differentiation 6)
- Pcp4 (Purkinje cell protein 4)
- Plscr5 (phospholipid scramblase family, member 5)
- Psmd6 (proteasome (prosome, macropain) 26S subunit, non-ATPase, 6)
- Pvalb (parvalbumin)
- Rab3il1 (RAB3A interacting protein (rabin3)-like 1)
- Rarb (retinoic acid receptor, beta)
- Rtkn2 (rhotekin 2)
- Sall4 (spalt like transcription factor 4)
- Sav1 (salvador family WW domain containing 1)
- Six4 (sine oculis-related homeobox 4)
- Slc44a3 (solute carrier family 44, member 3)
- Slc47a1 (solute carrier family 47, member 1)
- Slc4a11 (solute carrier family 4, sodium bicarbonate transporter-like, member 11)
- Sntb2 (syntrophin, basic 2)
- Socs2 (suppressor of cytokine signaling 2)
- Sptlc3 (serine palmitoyltransferase, long chain base subunit 3)
- Srl (sarcalumenin)
- Syne4 (spectrin repeat containing, nuclear envelope family member 4)
- Tesc (tescalcin)
- Tex14 (testis expressed gene 14 intercellular bridge forming factor)
- Tmem108 (transmembrane protein 108)
- Ttll6 (tubulin tyrosine ligase-like family, member 6)
- Ttr (transthyretin)
- Tyrp1 (tyrosinase-related protein 1)
- Zic5 (zinc finger protein of the cerebellum 5)
